Interferon beta-1b DB00068 human GSE26104 sample 3184
Homo sapiens, Enrichr library Drug Perturbations from GEO

Study: GSE26104
Set type: genes differentially expressed after treatment with a drug or compound
Resource: http://www.ncbi.nlm.nih.gov/geo/

Up-regulated or higher (298):
A2M-AS1, ABHD3, ACADM, ACTBP9, ACTL6A, ADD3, AGAP4, AIDA, ALG10B, AMIGO2, AMY1A, AMY2B, ANKRD36, ANKRD36B, ANP32A-IT1, APOBEC3A, ARL17B, AVPR2, BACH2, BATF2, BIRC3, BPIFA4P, BTBD18, C9ORF38, C9orf78,
CA7, CALHM1, CCDC91, CCL8, CCND3, CCR7, CDC14A, CELF2, CENPK, CEP170, CHMP5, CHRM3-AS2, CISH, CLIC2, CLK1, CMPK2, CMTR2, COMMD8, CTBS, CTSL, CYP4F22, DCK, DCPH1, DDX60, DDX60L,
DIP2B, DMXL1, DNAJB14, DOCK10, DSC1, EFR3A, EGR1, EGR2, EIF2AK2, EPSTI1, ESF1, EWSAT1, EXOC8, FAM13B, FANCL, FCRL1, FGD4, FKBP5, FLJ38379, FOLR1, FOXN2, FTX, GAPT, GBP1, GBP3,
GCSAM, GEN1, GIMAP7, GOLGA6L5P, GPR155, GPR18, GPR21, GSAP, GTF2H3, GUSBP3, HELB, HERC5, HESX1, HHIPL2, HSPH1, IBTK, IFI16, IFI27, IFI44, IFI44L, IFI6, IFIT1, IFITM3, IFNA17, IRF7,
ISG15, ITGA6, JAK2, JUP, KANSL1, KAT2B, KCNA3, KLF3-AS1, KLHDC1, KLHDC7B, KLHL2, KMO, KPNA2, KRTAP9-8, LACTB2, LAMP3, LAP3, LBH, LCE1E, LGALS3BP, LINC00400, LINC00954, LINC01550, LOC100128751, LOC100130744,
LOC100131541, LOC100133089, LOC100133315, LOC100190986, LOC100272216, LOC100287529, LOC100288673, LOC100289333, LOC100505656, LOC100506684, LOC100507281, LOC100507560, LOC100509911, LOC100510649, LOC100510697, LOC101929897, LOC102606465, LOC145474, LOC151657, LOC285957, LOC729173, LRIF1, LRRK2, LRRN3, LY6E,
LY75, LYPLA1, LYZL6, MAPK1IP1L, MARCHF1, MBIP, MCM9, MLLT3, MORC3, MS4A14, MS4A4A, MSANTD2, MT-ND6, MTMR4, MX1, MX2, MYCBP2, MYSM1, NBPF20, NEK7, NEXN, NMT2, NOBOX, NOC3L, NORAD,
NR1D2, NT5C3A, NUP54, OAS1, OAS2, OR1J2, P2RY12, PAQR3, PDE3B, PDXDC2P, PF4V1, PIP4P2, PLAGL1, PLGLA, PLSCR1, PNPT1, POC1B, PODNL1, POU5F1P4, PPIP5K2, PRKXP1, PTGS2, QNG1, RAB10, RAB33B,
RAMP3, RASA1, RB1CC1, RECQL, RESF1, RETREG1, REV3L, RGPD2, RGS18, RICTOR, RIGI, RINT1, RNF11, RPA4, RPS16P5, RPS27, RPS4XP6, RRM2B, RSAD2, RSRP1, RUNX1-IT1, SACM1L, SAMD9, SAMD9L, SATB1,
SCARB2, SCML1, SCOC, SDHAF3, SECTM1, SELENOF, SERPINB2, SERPING1, SH3BGRL, SIDT1, SIGLEC1, SIRT1, SKIC3, SLAIN1, SLC25A32, SLC25A43, SLC38A6, SMG1, SNAPC3, SNORA72, SNX10, SPINDOC, SRGAP2C, SSBP3-AS1, STAP1,
STAT1, SUCO, SYNC, TAF1A, TCERG1, TCL1A, TFEC, THEMIS, TMED6, TMED7, TMEM123, TMEM176A, TMEM255A, TMEM69, TNFSF10, TRABD2A, TRAPPC8, TRAT1, TRIM22, TRMT13, TTC39B, TUT4, TXK, UBA2, UBE2Q2,
UBLCP1, UBQLN2, UFL1, UHRF2, USP18, USP32P2, VASP, VCPKMT, VMP1, WASHC4, XAF1, XIST, XPOT, ZBTB41, ZC3H11A, ZCCHC7, ZCCHC8, ZFAND6, ZNF140, ZNF322P1, ZNF665, ZNF91, ZNG1F

Down-regulated or lower (302):
ANTKMT, IMPA2, TPRG1, AK1, S100B, PROCR, BEND3, CACNA2D2, SSC4D, ZFP3, ANO10, DNLZ, IL1R2, TMEM9, AP4M1, ADM, PPP3CA-DT, ERRFI1, PPIF, FAH, MAD2L1BP, PYCR3, CLMB, FLNA, KIT,
CDA, SMIM3, ID1, PPP1R15A, ATP2B1-AS1, HMGB3, PET100, PNOC, SLC39A7, ETFB, SCT, BABAM2-AS1, PLP2, CHMP2A, CD83, COMMD1, MOP-1, CD37, SUV39H1, CLEC1B, DDX43, DPCD, CRIP2, FIS1, TNF,
PRSS23, TMEM86B, IGHG2, LINC01963, GNLY, WNT7A, NCBP2AS2, DPM3, JUN, TNFRSF13B, CLEC10A, ZNF793, CHP1, SNRPF, RHOBTB1, LOC100506828, SNRNP70, LOC100507286, NUDT1, MYL9, SDHAF2, SLC75A1, LINC00963, LINC00623, METTL25B,
POMC, MYOM2, EPHB6, DUSP8, IER3, AHRR, VSTM1, PTGFRN, PFKFB3, ROMO1, DUSP1, GSTZ1, BLOC1S4, BBC3, TMEM220, TRBV27, FKBP2, H2AC19, EMD, C14ORF181, CXCL2, HP, MYL6B, PDZK1IP1, IL1B,
LOC100128868, EIF4EBP1, SURF2, ANAPC15, NPC2, GADD45B, LOC100287039, S100P, NKG7, LOC100507168, SNHG9, PTGDS, CAPNS1, SIGLEC15, MZB1, CDK11A, LAMC1, FGFBP3, LINGO2, IL1A, VSIG4, TFPT, SNHG19, SMYD3, MARCHF2,
NRGN, FOLR3, SMIM26, LOC100506848, RNF121, ORM1, SWI5, CPT1A, ELOVL4, TMEM191A, LOC100506762, CD1E, MRPL22, PRRT2, MRPL21, SEC61G, S100A12, RPH3A, TRAPPC1, SMAD7, ZNF629, MBD6, SELENOM, TNFSF13, SIGLEC17P,
NUAK1, MAFF, HLA-DPB2, ADGRE3, LSM6, FANK1, CCL3, MRPL34, DUSP4, NDUFAF2, ELOF1, SDSL, ZDHHC11, FXYD6, RABGEF1, TST, TEX30, TRIM41, RILPL2, CES1, LOC100507316, NTNG2, LOC101928307, MAP1S, TMEM107,
MRPL17, ANXA2R, STK32C, LOC153546, CYAT1, UQCC3, LOC100510009, SDF2L1, KLRC3, ASGR1, KCTD11, COCH, C2orf76, CCL4, CST3, DUSP2, CXCL3, DSC2, VMO1, DLG5, TNFSF9, LENG1, LINC00115, USE1, TMEM256,
PSMC3, ST6GALNAC1, IL32, LOC100289641, TMTC2, TIMM10, IK, HPR, TNFRSF17, NME4, SEMA4C, GPR15, G6PD, SUSD4, PRKX, TUBBP5, SDC4, MIR23AHG, ITM2C, IGKV4-1, LRFN1, NOPCHAP1, BOLA1, LOC100505983, TUSC2,
SFTPD, LDHD, C19orf33, DDIT4, ASL, SNRPA, LOC100287497, ZNF205, LAMTOR4, DANCR, TXNDC5, UBE2M, LOC399900, TCEAL4, SCNM1, CDRT15, GPR162, LOC102724814, G0S2, ETHE1, SMIM12, LOC100287628, CBX6, NR4A2, NRF1,
TENT5C, MPO, LOC100505729, BLOC1S1, LRRC37A, CLIC3, PDGFC, IL10RB-DT, TBC1D3H, SCARNA17, MGAM, LOC100505481, CXCL8, CCL20, COXFA4L3, ENDOG, CYTOR, HCAR3, SUN1, ZBTB42, KLHL26, TOM1, PPP1R35, CDK2AP2, PPP1R14A,
SLC39A4, HMGB3P1, GPR34, SNORD116@, LOC100288617, IGKV3D-15, P2RY2, PLAUR, ALOX12, ST6GALNAC3, DPEP2, LOC100508342, SERPINB10, FOSB, HDC, FAM228B, TMEM91, CERNA1, TSR2, IFFO2, KIR3DL1, LTF, SEC11C, LOC100288781, KGD4,
SOD2, BFSP1
